Organism: Homo sapiens
Source: Enrichr library LINCS L1000 Chem Pert
Set type: genes differentially expressed after treatment with a drug or compound
Resource: https://clue.io/

Up-regulated or higher (5):
- MECOM (MDS1 and EVI1 complex locus)
- SESN1 (sestrin 1)
- SLC2A5 (solute carrier family 2 member 5)
- FOSL1 (FOS like 1, AP-1 transcription factor subunit)
- TNIP1 (TNFAIP3 interacting protein 1)

Down-regulated or lower (11):
NTRK2, DTL, CDK1, CRIP1, RGS4, RRM2, CDCA4, UBE2C, RNASE4, SYNE2, SERPINA1

Gene list: LJP009 A549 24H-sunitinib-0.37
